Gene list: RIPK2 knockdown 96h HCC515
Species: Homo sapiens
Database: Enrichr library L1000 Kinase and GPCR Perturbations
Set type: genes differentially expressed after knockdown, knockout, mutation or overexpression of the named gene
Resource: https://clue.io/

Up-regulated or higher (300):
ABCB11, ABCD2, ABCG4, ABL2, ACOXL, ADCY10, ADGB, ADGRD2, ADGRV1, ADRA1A, ADRB2, ALPI, AMOT, AP4E1, ARHGEF26, ARSA, ASMT, ATP1B4, ATXN7L1, B9D1, BAIAP2, BMP3, BRDT, C1orf50, CACNG5,
CBFA2T2, CBLN1, CCDC144A, CCDC82, CCHCR1, CDK5RAP1, CDKL5, CFAP74, CLEC16A, CLSTN3, CNR2, COL4A1, CPLANE2, CRH, CRYBB2P1, CRYGB, CT55, CT62, CYP2U1, CYP3A43, DDO, DELE1, DIAPH2-AS1, DIAPH3, DNAI2,
DOCK5, DOHH, E2F1, EFHC2, EFR3B, EIF2AK1, ELAVL3, EN2, EPN1, ERAP2, ERGIC3, ESS2, EXOC6B, EXOSC1, EZH1, FAM182A, FAM186A, FAM234B, FBXW10B, FCN2, FKBP6, FOXL1, FUT9, GALR1, GARNL3,
GCM2, GCNT4, GLP2R, GLRA3, GOLGB1, GP6, GPLD1, GPR137, GRM4, GRM7, GRM8, GUCY1B2, H2BC13, H2BC14, H4C13, H4C4, HCRT, HCRTR1, HEXA-AS1, HLA-DRB6, HMX1, HNRNPUL2, HOXC13, HS3ST3B1, HSPA9,
HTR1A, HTR1D, HUNK, ID2B, IFNA1, IFNA5, IGH, IGHA1, IL2, IL22, IL37, IL9, INTS12, INVS, IQCC, IRS4, IRX4, ITGB1, JAK3, JPH2, KCNK13, KCNQ4, KDM4D, KIAA0087, KIF25-AS1,
KIF2A, KNL1, KPLCE, KRT33A, KRTAP2-4, KRTAP4-7, LAMB4, LFNG, LINC00837, LINC01558, LOC100093698, LOC100131532, LOC100287483, LOC100506935, LOC399904, LPA, LPAL2, LRTM1, LYN, MAGEB1, MAGEB3, MAP4K2, MAPK8IP3, MATN4, MBL1P,
METTL2B, MGAT3, MIA2, MICALL2, MMP24, MR1, MROH9, MRPL13, MTMR10, MTNR1B, MTRF1L, MYO7B, NAG18, NDUFAF5, NEU2, NEUROG3, NFKB2, NGF, NIN, NIPBL, NR3C1, NRXN1, NSUN7, NTN3, NUFIP1,
NXPH4, OPA3, OR12D2, OR1E1, OR2B2, OR3A2, OR7A10, OVOL2, PCSK6, PCYT1B, PDE12, PDPN, PDZD7, PKD2L2, PKN2, PLEKHM1, POU2F2, PPFIA3, PPIEL, PPP1R3A, PPP2R5A, PTPRS, PURG, QPCTL, RAB2A,
RAB40AL, RAI14, RALGAPB, RANBP1, RARS2, RAVER2, RBM48, RCAN3, RECQL5, RHEB, RIN1, RIPPLY3, RNF40, ROS1, RPS6KA4, RPS6KA6, RRM2, RRS1, RTF1, S100G, SAA3P, SCAND2P, SCLY, SCN7A, SCT,
SGCB, SHH, SIGLEC8, SIX5, SKIL, SLC1A6, SLC25A30, SLC2A1, SLC35F5, SLC39A8, SLC9A5, SLCO1A2, SNHG20, SNX29P2, SPATA6L, SPDEF, SPIDR, SPO11, SPTLC2, SSTR1, ST20, STAMBPL1, STMN3, STXBP5L, TAF6L,
TAPBP, TCTN3, TGS1, THOC1, TIAM1, TIGD6, TLE6, TLL2, TMC7, TMEM209, TMEM212, TMOD2, TNFSF9, TONSL, TOP3A, TP53I11, TRIM3, TRIM46, TRMT44, TRPA1, TRPC5, TTC12, TTTY2, TUBA8, ULBP1,
USP29, USP49, VCPIP1, VEGFB, VIM, VPS41, VSX1, WDTC1, WWOX, XCR1, XRCC1, YIF1B, ZBTB40, ZNF197, ZNF222, ZNF234, ZNF287, ZNF3, ZNF460, ZNF471, ZNF493, ZNF8, ZNF81, ZSCAN12, ZSCAN2

Down-regulated or lower (300):
ACKR2 ACTR1B ADAM3A ADPRH AGMAT ANGPT4 ANKRD2 APOL3 AQP2 ARMC8 ARNT ARR3 ASB6 ASIC3 ATF7IP ATG101 ATG13 ATP1B1 ATP5F1A AVP AVPR2 AZI2 B3GALT1 B4GALT7 BAG6
BBIP1 BFSP1 BFSP2 BICDL1 BIN3-IT1 BTG4 BTN2A2 BUB1 BUB1B CACNG1 CAMSAP1 CAND2 CCDC134 CD300C CD44 CDYL CEMP1 CEP164 CFAP410 CHFR CNGB3 CNNM1 COL4A3 COPS7B COQ7
CROCC CSF1 CST8 CTAGE11P DCAF4 DDX47 DHX34 DHX58 DNAJA4 DNAJC13 DRD4 EDA2R EIF4ENIF1 ENDOU ENTPD7 EPHA1 ERC2-IT1 ESRRB EXT1 F2RL3 FAM131A FAM149B1 FAM20B FBXO22 FBXO42
FBXW11 FKBPL FNDC8 FOXN1 FRS3 GABRB2 GAD2 GAST GATB GCNT2 GDF15 GGPS1 GK2 GMEB1 GNPAT GON4L GPD2 GPR75 GPS2 GPT GRIP1 GRTP1 GTF2A2 GTF3C2 GUCA1B
GUCY1A2 GUCY2D H2AP HDGF HLA-DOA HNF1A HOXA2 HTR1E HTR7P1 IBTK IFNA10 IFT122 IGLV6-57 IL12RB1 IL12RB2 IL21 IL36R INE1 ITIH4 JRK KCNH1 KCNJ14 KIAA1654 KIR3DX1 KLHL18
KRT37 KRT83 LARP7 LCMT2 LENEP LGALS4 LIMK1 LLPH LMO1 LOC100131510 LOC100506571 LOC145678 LOC441204 LOC441601 LOC730227 LONRF3 LRIT1 LY6G6E LYRM1 LYZL6 MAPK14 METTL25B MIER2 MOGS MRAS
MRPL28 MRPS18A MTF1 MTMR9 MTOR MUS81 MYF6 MYH15 MYO10 N4BP2L2-IT2 NAALADL1 NDST4 NFX1 NOL7 NPAS2 NPHP4 NUP133 NUP160 OBSCN OGFOD2 OPRL1 OR10C1 OR1F2P OR52A1 OR7C1
OTUD4 OTUD7B PACC1 PARP3 PAX3 PAX9 PEX19 PIK3CB PIWIL2 PKD2L1 PKNOX1 PLAC4 PML POLB POLDIP3 POLL POM121L9P PPP1R37 PPP3CB PPY2P PRDM16 PREB PRPH2 PRR34 PRY
PSG11 PSMD4 PSMD6 PTPN11 PTPN12 PTPRC PVT1 PYCR3 QRICH1 QSER1 QTGAL RAD54L2 RBMXL2 RERE RFC2 RFNG RGR RGSL1 RPL10 RPL13 RPL17 RPL27 RPL35A RPL37 RPL5
RPL7A RPL9 RPN1 RPS10 RPS13 RPS29 RPS3A RPS7 RREB1 RXRB SCNN1D SCNN1G SELL SEMA4G SENP3 SGCD SLC24A1 SLC4A5 SNRNP35 SNRPN SNX29 SOX14 SPACA1 SPG21 SPSB1
SRPK1 SSH1 STAM2 STRN STX11 TADA3 TAP2 TBL1Y TBX6 TCP10L3 TDRD1 TEX13B TFDP3 TMSB10 TNFAIP1 TNIP3 TNR TNXB TOLLIP TPRKB TPSG1 TPT1 TRAPPC12 TRD TRIM27
TSSC4 TTC22 TTC4 TTLL1 TUBGCP2 TXNDC9 UBC UCP1 UCP3 URB2 USP19 UTF1 VPS13D VPS52 VPS9D1 WNT2B ZBTB22 ZBTB7B ZC3H7B ZCCHC4 ZNF142 ZNF16 ZNF200 ZNF208 ZSCAN5A
